# Cell-essential genes in TE-4

Organism: Homo sapiens
Source: BioGRID ORCS
Library: Human CRISPR Library v.1.1 (CRISPRn, knockout, Cas9)
Format: Pool, negative selection
Genes scored: 17995
Analysis: BAGEL
Hit criterion: Score.1 (Bayes Factor) > 0.0
Study: Behan FM (2019), PMID 30971826

Genes with a Scaled Bayesian Factor (BF) greater than 0 were identified as fitness genes (hits) for this cell line in this CRISPR screen. The modified BAGEL analysis computed gene-level BFs by the sgRNAs by averaging them instead of summing them. A 5% FDR threshold was used.

Hits (1530):
POLR2A POLD1 PLK1 PHB2 PHB1 ORC6 OGT NUTF2 NUP85 NPIPA5 NEDD8 NAA38 MED20 MAD2L1 LSM3 LSM2 LCE1E KIN KIF23 IPO13 INTS9 IARS1 HSPD1 HSPA9 HSPA8
HMGCS1 H2BC7 HINFP HAUS4 HAUS3 GTF2B GPN2 GMPS GINS2 FAM86B1 ERBB2 EIF4E EIF4A3 EIF1AX DYNLRB1 DHFR DHDDS DDX47 DARS1 DAD1 CTDP1 INTS11 CPSF3 CDC27 BRF2
BCL2L2-PABPN1 BCAS2 BANF1 ATP6V1A ATP6V0D1 ATP6V0C ATP2A2 ACTR10 YRDC XAB2 WDR33 UPF2 UBTF UBL5 POLR1F TIMM13 TCP1 TBC1D3F SRSF3 SRSF2 SRP54 SNRPF SNRPE SNRPD3 SNRPD1
SNRPA1 PRELID3B SF3B5 SF3B3 SF1 SARS1 RPSA RPS8 RPS7 RPS28 RPS20 RPS19 RPS16 RPS15A RPS15 RPS12 RPL8 RPL7A RPL5 RPL37A RPL34 RPL32 RPL30 RPL23 RPL19
RPL18A RPL13 RPA3 RGPD6 RAN PSMG4 PSMB6 PSMB1 PSMA6 PSMA5 PRPF38A PRELID1 PPWD1 PPP2CA POLR3B POLR2B RPS11 PRPF8 RPA1 NUBP1 WDR77 RRM1 SLU7 SNU13 SEC13
CDK1 MAK16 RUVBL2 POLR2F ATP6V1B2 UXT RTF2 STX4 HAUS1 GINS4 EIF2B2 POLR2D PAM16 VPS25 TOP2A THOC2 RAD51 MED11 DNM2 CCNK KANSL2 TUBA1B VPS28 RPS23 PCNA
MED31 GTF2H3 NSF ABCB7 SMU1 LONP1 RBBP4 AP2M1 CIAO3 GMPPB ALG1L1P RRN3 UBA52 ARMC7 SNRPB2 RPL27A USP39 POLR3A MAGOH ECD RPL26 GUK1 RCL1 RCC1 SMC5
HNRNPL PRMT1 RBM17 SSU72 RPS21 GTF2E2 ISY1-RAB43 PSMB3 RPL11 COPB2 VCP KIF11 DTYMK NIP7 NCBP2 RPS3 GSPT1 RBMX NSL1 GINS1 CDC37 EEF2 AURKB IGBP1 RPS18
SNRNP25 NAA50 ANAPC10 CSTF2 PSMC6 SART3 ADSL DDX20 RPL3 CSE1L PSMA7 PRPF31 SNW1 KIF18A DTL MED6 TP53RK PSMA2 PAFAH1B1 DHX37 OSGEP GTPBP4 EIF2S3 VARS1 LUC7L3
CENPM RPF2 CDC16 EIF2B5 ABCE1 SMG6 POLR2E SRSF1 IPO11 ESPL1 CENPK GTF3C5 NEDD1 SAE1 RFC2 SRP19 SRSF7 EIF3I SF3B4 QARS1 PUF60 ERH UBE2I PRMT5 SNUPN
NPM1 U2AF2 BIRC5 FCF1 NAPG YJU2 ANKLE2 SEC61A1 CLTC STXBP3 SPC25 SNRPD2 CNOT3 PCBP1 LSM5 PRPF38B RPA2 H2BC3 U2AF1 NAPA MCM2 MCM3AP PPIL2 RFC5 ERCC3
SF3B6 TTC27 GNL3 CENPA ATP5F1A GBF1 LYRM4 ISY1 CCT8 ACTL6A ABT1 NARS1 SPOUT1 PSMB2 PRPF19 SPCS3 SYMPK DDX21 RPAP2 SF3A3 NUS1 TRNT1 RPS13 EIF5A MED27
RPL13A LSM4 CHMP2A YARS1 RACGAP1 CDC123 DBR1 PSMD6 GPN1 NUF2 CHEK1 RBBP5 PLA2G10 TOP1 DKC1 PWP2 EFTUD2 HJURP COPS8 RPL36 INTS2 EPRS1 EIF3D FARSB ISCU
GTF2A2 RAE1 SMC4 GTF2E1 DDB1 RPL17 CRNKL1 UBE2M TBL3 ARF4 TBCB EIF6 BRF1 RPL15 PSMD11 ALG14 CDC5L LETM1 WDR70 RPL7 SRBD1 CTR9 PIK3C3 CDC23 THOC7
TSR2 DIMT1 TRMT112 CENPW EIF3F ZPR1 RANGAP1 LSM7 MDN1 TBCD TUBGCP4 GPKOW RPAP1 DHX15 ANAPC1 SNAPC3 PSMA3 PCID2 PSMD2 CDC7 TANGO6 PNO1 PSMD12 POP5 UTP20
MAT2A ATP6V1F HAUS7 UFD1 PSMD3 PHAX EXOSC7 EXOSC6 CPSF2 EXOSC4 HNRNPK SNRNP27 WDHD1 NOP16 MCRS1 ARIH1 COPB1 RPLP0 CARS1 ALG2 DDX49 PSMA4 MARS1 RNGTT PPP1R12A
NAT10 CSTF3 CENATAC AP2S1 NRDE2 CCT3 POLR2H RPL10A RMP64 TSLIG1 PSMB5 HAUS6 RPP38 MED28 TICRR CHAF1B DDX54 NPLOC4 KPNB1 EXOSC3 FBXO5 PSMA1 SOD2 RPLP1 NOP58
TXNL4B CSNK1A1 OPA1 EIF3A DHX9 TTC1 AARS1 HNRNPH1 SNRNP35 EXOSC2 PRPF4 PDPK1 H2BC15 PSMC1 RPS27A PPP1R8 SS18L2 TUBG1 MFAP1 RPS14 ARL2 POLR1B PTPN11 CCT6A PLK4
NUP155 THOC3 RIOK1 LAS1L GGPS1 ECT2 RACK1 RFC4 SMC1A LARS1 TRIAP1 POLR2L TNPO3 ATR USP36 DYNC1I2 TONSL EIF2B1 PLRG1 SAMM50 WDR43 CLP1 TBP RPS6 MED29
YIPF5 RRP9 UTP4 BUD23 RHEB NMD3 MTREX DUT GEMIN5 POP4 BYSL NUP93 MPHOSPH10 USP5 RPL38 SRRT COPZ1 SNAPC1 MED4 CDC20 EIF2B4 TTI1 TSG101 TAF1C RPP30
THAP1 EEF1A1 PMF1 EIF2B3 SRCAP RPL21 RNPC3 CENPI DCTN6 ATP6AP1 PDCD11 CHORDC1 SMC6 RPS5 NPAT CDC73 ATP6V1E1 SCD COPS2 CPSF6 MED17 SNRPG MYC RPP14 PPIAL4G
EIF3B TOPBP1 SUPT5H RPN1 RPL12 CPSF1 BOP1 DDX59 HARS1 PDCD7 NOP56 PPP4C GRPEL1 WDR75 RPS9 SACM1L HTATSF1 IMP3 NOL6 FIP1L1 ANAPC2 SPDL1 ALYREF NUDT21 UTP18
RUVBL1 DYNC1H1 GRB2 RAB10 BUB3 ATP5F1D WDR82 CHCHD4 RPL4 CCNH PPP1R10 THOC5 UBA2 HYPK TUT1 CDT1 ANAPC4 KAT8 NUP62 RABGGTB TXNL4A RPP21 POLR2I NRF1 ETF1
PREB DDX10 MTBP CDK9 TFRC MCM10 CMPK1 ALDOA CHMP6 ZBTB35 RBX1 FARSA NSMCE3 DSN1 CDC45 PCBP2 CDK7 ARF1 CENPN SUPT6H EXOSC9 POLR1C TAMM41 U2SURP SNRNP200
SEM1 GTF2F1 TARS1 GEMIN4 TRMT5 ACLY WDR18 CRCP AKIRIN2 RPL27 DHX16 HNRNPU ATP5PB NCBP1 NUP133 NIFK GPS1 DNAJA3 HSPE1 TOMM40 CHMP7 MZT1 ZWINT NOL9 GEMIN8
PSMC3 PDRG1 SAP30BP SIN3A SBDS UBE2S MED30 EIF4A1 HCFC1 POP7 RAD51C HAUS5 WDR7 USPL1 PSMB7 PSMB4 CHAF1A RRP1 PES1 CCT7 COPA SLC25A3 ACTR6 TELO2 MVK
MIEN1 RPL14 HUWE1 SDE2 MED26 SF3A2 LRRC37A3 RPL18 NLE1 PPAN WARS1 HDAC3 DDX39B ELL KRTAP5-10 NCAPG RPLP2 PSMD13 XRCC5 ICE1 SNF8 MCTS1 PSMD14 TAF1B PIK3CA
HMGCR PAK1IP1 ATP6V1H RARS1 POLE2 H2BC9 ATP6V1D ANAPC5 RNF4 ALG1 RBM25 ATP6V1G1 USP37 HEATR1 PIK3R4 WTAP MED18 ELOC KANSL3 GTF2F2 ASF1A SRSF11 DDOST POLR3E CCT2
ADSS2 CDC6 NSA2 SDAD1 ARCN1 CNOT1 TIMELESS CLNS1A DDX18 PPIL4 EIF1AD NSMCE4A TPR RRM2 COPS5 NOC2L ZNF407 POP1 RPL31 VCY RPN2 MTHFD1 SFPQ UTP25 POLR1E
KARS1 ELOB RPL6 PGD CENPC NHP2 GTF3C2 PCYT1A PFDN2 SNRPB NVL CCNA2 RSL1D1 GET3 ALG11 MED22 PLGLB2 POTEI NSMCE2 TUBGCP5 KNL1 RPS2 GARS1 DNAAF10 ATP6V1C1
TAF1A EIF2S1 ATP5PF TAF12 SKP1 H2BC4 ZCCHC9 H2AB1 AATF PISD PTPN23 RPL23A PKMYT1 RPL22 RPL7L1 LSM6 POTEM GEMIN7 DDX56 NDUFC2-KCTD14 LSM11 SMG1 WDR3 AAMP POLR2K
PRC1 MCM6 RMP24 DMAP1 ATP1A1 INTS3 RNF168 RBM14 MED25 CTCF SF3A1 EXOSC8 EIF3CL RBM33 TUBA1C SFSWAP URI1 NCAPG2 PHF5A VIRMA LTV1 RRS1 PSMC4 PRPF6 CXXC1
RAD17 NUDC WEE1 ELP4 POLE HBS1L AQR CDC26 HYOU1 CCDC86 RFC3 HAUS8 UBA1 ATP6AP2 GTF3A CACTIN TUBGCP2 NUP160 ELP3 POLR2M RBBP8 DHFR2 MEPCE ATP6V0B RPS24
TTI2 POLR3F DHPS PSMG3 PRR13 BCLAF1 VPS37A DDX41 NMT1 RRP7A POLR2C OIP5 FNTA H2AC14 CHERP ATP5PO CDK11A POLR1A XRN2 IFITM3 PGAM4 SRRM1 ERCC2 GTF3C1 NOL10
DNTTIP2 POLA1 SDHC NUP107 TAF10 DPY30 ATXN10 BET1 PPIL1 RPL35A SSRP1 SREBF1 DHX8 NOB1 MED14 ZNF335 HAUS2 SMG5 NUP205 DAP3 H2AC16 NSMCE1 NOM1 BRAP TTK
TRRAP TRAPPC3 GFPT1 VMP1 CUL3 WDR36 INTS7 CCT5 ABCF1 DNAJC11 RBBP6 PTBP1 SUPT3H NCAPH2 MCM5 GTF2A1 PSMD1 LIN9 NOL8 SNAPC5 WDR5 SSX4 MMS22L UPF1 KRR1
TOMM22 NUP88 LSG1 SNRNP70 SUPT16H RPS25 CSTF1 GTF2H1 STX18 BRD4 BUD13 HGS RTCB INTS4 SUPT7L GNL3L RPRD1B SASS6 YKT6 CTNNBL1 SNAP23 UBAP1 YAE1 SAP18 IDI1
PFAS SUGP1 UTP6 MYBBP1A PNPT1 SUMO2 TAFAZZIN LAGE3 EIF3E KANSL1 PRAMEF6 EEF1B2 AURKA H3C13 FDX2 EIF5 H2AC15 PIH1D1 SYF2 COPS4 SF3B1 DSCR4 MRPL34 TUBGCP3 SCYL1
SRP9 RPF1 WDR12 SRPRB DDX46 TMA16 POLR2G DDX27 SLC39A7 RIOK2 UBE2D3 VMA21 RBM18 SDHD TAF7 PMF1-BGLAP NFYB NOL12 GFM1 DHX38 AFG3L2 MRPL57 FAM32A KRTAP5-6 BUD31
SRFBP1 CRLS1 ASCC3 RPL28 ERVW-1 ASH2L QRSL1 GTF2H4 CCDC59 SUPV3L1 RFK EIF4G2 PPP1CB SCAP IER3IP1 GPN3 DCTN5 ATP5PD SF3B2 MRPS34 MED21 TFIP11 DNMT1 CLPB BRIX1
POLA2 KRTAP5-11 ATP5MG GINS3 SNRPC DCTN3 PRPF18 NOPCHAP1 EXOC1 FPGS IREB2 UTP23 UTP11 GNL2 TAF1 TINF2 ESS2 CFAP298 RPL35 TPRKB RPP40 NAA15 INTS5 IMMT PFDN6
YY1 NAA30 NOP14 COPG1 EIF3G NUP214 SEC61G ILF3 EBNA1BP2 POLD2 GEMIN6 TCERG1 ISG20L2 MAX RBMX2 SNRNP40 TAF1D CWC22 CTU1 IMPDH2 CCDC12 HAPSTR1 DNAJC9 NUBP2 MED10
SLBP THG1L ZNG1A MOB4 TSEN2 RHOQ KCMF1 MOCS3 FSAF1 AHCTF1 TERF1 ATP5F1C HTRA2 EWSR1 DNAJC8 KIAA1143 NUP50 RAD21 POLD3 NCAPH TPT1 CKAP5 GOSR2 IK UTP14A
DIS3 DDX24 ORC1 WDR74 CCAR1 EAF1 ACTR2 SRSF10 GABPA METAP1 ELP2 TXN MCM4 PABPC1 SHC1 TMEM167A SENP6 PYROXD1 LCE2A CDCA8 VPS53 ZC3H8 SSX3 TAF6 SGO1
ZNG1C CDK4 ZNF207 SLC7A6OS ALG13 NOP10 NUP153 RSL24D1 TRPM7 DNLZ GNB1L MRPL41 PARL RNMT PTP4A1 H3-4 COX7B CIAO2B TUBGCP6 DEFB103A SETD1A MTOR DDX52 CCT4 TBCC
PPIA FOXA1 SBNO1 TIMM44 MRPL17 POLR3H RPAP3 NAA20 RPL36A EIF1 CENPE INO80 RNF103-CHMP3 XRCC3 TCOF1 NCAPD3 POLR3C RNF20 DDX6 STIL TPX2 NOL7 UBB NUP43 PMPCB
RFC1 CEBPZ COX17 TSR1 MRPL55 SMC2 ARL1 ZNF569 H3C14 MRPS18A TMEM183A KRTAP4-11 EIF2S2 DENR MIX23 PPP1CA RNF113A POLR3K THAP5 POLR1G POLRMT TRIM49D1 GAK NRDC METTL14
H2BC13 RPE TEX10 YJU2B RNF212B MRPL38 MPHOSPH8 MRPL23 KRTAP5-1 MCM3 LCE1F EXOSC5 ZNHIT6 NKAP LCE2C SKA3 NOTCH2NLA SSB PAF1 EIF4G1 UBE2L3 MED8 RPS10 YTHDC1 GTF2H2C
NFE2L3 CD46 TIPRL MRPL10 CLSPN H2BC11 NKAPD1 SDHB FXN POMP RABGGTA UBA3 PCF11 AFG2A MASTL SSBP1 DDX28 ILF2 ARHGAP11A GRWD1 INCENP NXF2 RPL10 SLC9B1 THOC1
DHX36 AFG2B SNAPC2 ITPK1 H2BC8 LCE2D HSPA5 RINT1 PRDM10 DNAJC19 HNRNPM SPIN2A EGR2 NAA10 TUFM CDCA5 BNIP3 INTS8 HSCB EHMT2 EIF5AL1 MCL1 PSG11 RBM28 HSP90B1
NOSIP CMC1 PABPN1 RNPS1 NAA25 MRPL58 DDX11 TAF2 KIF4A DMRTC1 BMS1 NDC80 ELP5 MRPL47 GTF2H2 GOLGA6A BARD1 MBTD1 PPP1R15B DROSHA POLR1D EIF3H NRBP1 UPK3BL1 BCCIP
MIS18A H2BC6 KRTAP4-2 CHMP3 CRCT1 ANAPC11 PELO FAU USP10 BRCA2 BSPH1 AGAP6 AP1G1 KIF14 GTF3C4 SNAPC4 SLF1 DGCR8 DDX23 NUP54 RPTOR SKIC8 SOD1 COP1 EXOC2
TRAPPC5 ENY2 SSX2 ANAPC13 EIF3M MT1E DCTN2 ARL5B SRP68 PELP1 SRSF6 NRBF2 NDUFA9 AGR3 TTC19 TIPIN BANP SMARCA5 NGDN MFN2 CENPH ZMAT5 BORA VARS2 RBM42
HNRNPC LSM10 PSG2 PITRM1 ELAC2 DOHH NCAPD2 AMD1 PMPCA POT1 OLA1 LCE5A GGTLC2 EAPP ACSL5 TAAR1 URM1 CENPL SRP14 PSG6 RBM48 YBX1 ING3 AMBRA1 URB2
GGTLC1 TARDBP BTBD3 RAMAC HMGA1 NOL11 RBM22 AKR1B15 ZNF574 ZNF593 GOT2 WBP11 SCFD1 KRTAP21-1 ZNHIT1 NDUFB9 CD2BP2 CDRT15L2 TAPT1 SNRNP48 RICTOR NAA35 RAB1A NOP53 SMARCB1
HOXD13 DONSON PAIP1 PRPF40A RNF8 ZNF830 CDC42 KDELR2 ACO2 GFER CCDC144A PRAMEF5 TSLIG3B CD3D RABL2A INTS10 PNISR DUXA TGS1 SVBP CINP MRPS14 DHX40 YWHAZ NUFIP2
BTAF1 MRPL43 ZNF492 TIMM17A TRAPPC8 YTHDF2 TAF8 USP7 RNASEK METTL17 BPTF USP17L5 RRP36 TYMS FBXW11 PKM TOMM20 OSBP NUMA1 DBF4 RBM8A KRTAP9-4 SHQ1 SART1 EXOC5
GYPE CDC40 ARID2 MFSD8 SEL1L RTEL1 SKA2 SMARCE1 CCDC174 UQCRFS1 NELFA DPPA3 ZNF528 RANBP1 XRN1 SINHCAF C1D KRTAP10-9 SPRR1B FANCD2 UQCRB CMTR1 DDX5 MTRF1 SNAPIN
MRPL35 LIN52 ATF5 DDA1 KRTAP19-6 PRAMEF2 GSK3B DPH3 TBCA UQCRQ HMGB3 UTP3 DDX55 RBM39 EEF1G POTED BCS1L FAM168A CATSPERT ATRIP KRTAP4-4 GTF2IRD2 729574 MRPL18 LCE1A
ARGLU1 SUGT1 TWF1 ATP5MGL IARS2 ZBTB17 APC MANF ELP6 GOSR1 TMEM258 DEFB128 GSTCD ACOT4 DRD5 PSMD8 CACNB1 MRPL45 DEFB105B IMP4 ATMIN RBMXL1 STRAP PPP1R7 CLUH
MIS18BP1 SPC24 SLC25A33 COQ4 PPAN-P2RY11 PPAT FAM204A RAD1 SEC16A MRGBP TMEM242 PSPC1 PTMS EXOC3 RBSN NAMPT NDUFB10 MRPS22 DIDO1 MNAT1 ODF1 FAAP24 KCNK9 SUDS3 MAGOHB
NFATC2IP ORC3 PSMC2 TMEM132E-DT OSTC

Cells: TE-4 (Esophageal Squamous Cell Carcinoma Cell Line)
Setup: Timecourse, 14 Days
Phenotype: cell proliferation
